# Fluperlapine

Organism: Homo sapiens
Source: Enrichr library LINCS L1000 Chem Pert Consensus Sigs
Set type: genes differentially expressed after treatment with a drug or compound
Resource: https://maayanlab.cloud/sigcom-lincs/#/Download

Up-regulated or higher (247):
ZNF91, KIF20A, AMIGO2, IKZF1, EIF5A, BEX3, GAL, GIMAP4, AZU1, CAPN2, CHMP4A, LIN28A, SPRR3, WT1, MAN2A1, FILIP1L, TRIM16, UPK1B, SFRP1, PIP4K2A, ROBO1, CTBP2, DNMT3B, SEPHS1, LUM,
GOLM1, NPM1, AQP3, RBMS1, ITK, VPS28, CLDN10, BPHL, ISYNA1, ZNF586, ENAH, EPB41L4B, PRKCQ, DNAJA3, NFE2, EYA2, MMP11, ALX1, NCALD, ABCC4, PPP1R26, RIPOR2, CDCA4, TRAF5, MAF,
ACSL5, TSPAN8, CHN1, CXADR, GZMK, VPS35, HAS2, MPO, SERPINE2, ESR1, TBL1X, SUPT20H, UBXN7, GTF2E1, MDK, AIDA, TMEM223, CLIC5, PDGFRA, PIM2, GALNT11, IFI16, PDZD2, CLNS1A, CREBL2,
CXCL12, HOXC6, STAT4, THBS1, GDF3, DEGS1, S100A8, IRS2, ZNF93, LXN, LEF1, ZDHHC6, TBC1D16, STAR, GNAI1, L1TD1, HOXB2, CXCL1, ZNF415, HSD17B11, GAS6, TAC1, KLK8, LYPD1, TFF3,
ABLIM1, SLCO3A1, RORA, NTS, ST6GAL1, RHCG, TRIB2, ZNF573, REXO2, AAMDC, GPR171, ELK3, NDE1, ZNF281, ALG8, SELENOP, GNAS, LAPTM4B, PPBP, SLPI, ZKSCAN1, ASH2L, KCTD12, PRAME, ST6GALNAC5,
ADD3, MAGEA12, LTBP1, ZNF264, CRABP2, BCL11B, GPSM3, TACSTD2, CRISP3, HOPX, FAR2, PPOX, NPTX2, MOSPD1, MEIS2, ARHGAP32, NINJ2, KLK10, UGP2, MSH2, NVL, PF4, COG2, MYCN, SPON2,
GREM1, STAB1, KLRB1, QPCT, SERPINB9, DHCR24, EPN2, TYRP1, CEACAM6, FAM13A, KLK5, CEACAM5, CXCL14, MEIS1, PEG10, JAG1, TOX, PMEL, ZMYND8, TIMM9, MAGEA6, KRT23, LBH, CXCL13, MSLN,
LIMS1, STK10, NANOG, KLK7, TUBA1A, EPCAM, TSPYL5, PRG2, CLTC, MUC16, PALMD, PRKD3, HOXB6, FAM171A1, TMEM45A, HEPH, POU2AF1, OPTN, CALB1, PIK3C2B, PDGFC, TCEAL9, TYR, SMC4, VIM,
ZNF544, IARS2, BASP1, NQO2, MINPP1, TSPAN12, UCP2, S100A9, PXDN, ATP8B1, MICAL2, CTDSPL, LIMCH1, JCHAIN, MAGEA3, DHRS9, KLK11, HMGB3, DHCR7, CAST, CHODL, CLC, ERGIC2, RBP1, TRIM29,
ADAT1, BTBD3, GOLGA7, TES, NELL2, PRKACB, PITX1, MARCKS, CDC20, DEFB1, PERP, AMMECR1, CEACAM1, ARHGAP25, ZNF44, TMEM63A, CLIC4, PRSS21, HPCAL1, KLK6, CHL1, MSMO1

Down-regulated or lower (246):
SRPX, METRN, G0S2, SPARCL1, CD93, SLC1A3, ABAT, STC1, EFHD1, DUOX2, RHOBTB3, PPL, STC2, PPP2R5E, RGS2, GPM6B, SDC2, HLF, RTN1, FHL1, SORD, NKX2-1, DTX4, ID4, AGPAT5,
ACKR1, ISG15, ALDH4A1, HERC5, BTG1, PLOD2, TCTA, COL9A3, LTBP3, HIPK3, PRL, FXYD6, EPHA3, PPP1R15A, SLC1A1, SERPINB2, TENM1, SELE, EHD4, COL14A1, GFAP, DHRS2, OGN, ACAT1, GPRC5A,
TGFBR2, LGALS8, AREG, JUNB, CD1E, TPSAB1, ENPP2, CALCOCO2, ACP5, IRS1, SLC26A4, GPNMB, GLUL, HLA-DMB, TMSB15A, GATM, PLPP3, SASH1, SYNGR3, GPR183, UST, MYO1B, SLC39A6, COL18A1, MAPKBP1,
SLC16A1, SCAND1, CDO1, NPRL2, CNPY3, CHRDL1, FUT9, KRAS, PAN2, PIK3R1, DYNC1LI2, AGT, LMO3, TMEM47, TMEM259, SULT1C2, EFEMP1, NID2, FKBP5, GAP43, CA3, PLA2G2A, FAM110B, STMN2, CRYAB,
REG1A, SCG5, VNN1, TBC1D1, S100B, BTK, ACOX2, ACAA1, GADD45B, SPAG9, PCP4, GOLT1B, HSD17B6, KCNJ15, CLIP3, SERPINF1, NTRK2, DUSP2, GAS7, FSD1, SPOP, FLNA, SLC39A14, CYBRD1, CHPT1,
TICAM1, SLC35F2, ZIC1, CST3, CLIC3, CNN1, NAMPT, SRC, PRNP, YWHAH, FOSL2, ST18, DPP4, DPT, CLDN5, ATP6V0E2, HSPA6, MGP, NRCAM, DIO1, GSTT1, AZGP1, MAOA, SLC12A8, TSHR,
ACTC1, VEGFA, IGFBP6, DLD, ACKR3, AQP1, ABCD3, FCGBP, AMOTL2, MICB, TFF1, ADAM10, TENM3, RAP1GAP2, SAT1, CHPF, GRAMD4, PCDH9, KLF9, NUPR1, HSPB8, PDZK1, LYPLA1, ADA, TPO,
LILRA2, DGKD, GSN, TSPAN7, DIO2, RAB14, CCNG2, CAPG, SLC4A4, CDK6, COL4A2, DKK1, CDKN1A, APOD, EMP1, TNFAIP6, CTSH, SPATS2L, PFKL, DBI, DDX10, SCRG1, SPRED2, TJP2, TPSB2,
CFB, PDZRN4, ADK, ADH5, HBB, IFI30, MYBPC1, JAM2, HLA-DQA1, IFITM3, FAM107A, CD69, DES, SERPINA3, KCNJ16, PTN, PGC, NINJ1, REEP5, COMP, TG, ACSF2, PTGER4, PDK4, DNTT,
CA2, CTSZ, IFITM2, AGO3, SUPV3L1, ACTA1, ELN, TNIP1, THBS4, AK1, CDKN2A, SNX10, OSR2, SCUBE2, KYNU, NRXN2, CHI3L2, EREG, IFIT1, GLDC, APLP2
